Organism: Homo sapiens
Source: Harmonizome dataset Tahoe Therapeutics Tahoe 100M Perturbation Atlas
Set type: drug perturbation
Association: gene-drug perturbation associations by differential expression of gene following drug perturbation
Measurement: gene expression by RNA-seq

Increased expression (100):
- AKAP12 (A-kinase anchoring protein 12)
- FN1 (fibronectin 1)
- IMMP2L (inner mitochondrial membrane peptidase subunit 2)
- HDAC9 (histone deacetylase 9)
- WARS1 (tryptophanyl-tRNA synthetase 1)
- CTNNA1 (catenin alpha 1)
- GBE1 (1,4-alpha-glucan branching enzyme 1)
- MSN (moesin)
- CLIP4 (CAP-Gly domain containing linker protein family member 4)
- DST (dystonin)
- RASAL2 (RAS protein activator like 2)
- SLC39A11 (solute carrier family 39 member 11)
- ICAM1 (intercellular adhesion molecule 1)
- RAD51B (RAD51 paralog B)
- TXNRD1 (thioredoxin reductase 1)
- ABL2 (ABL proto-oncogene 2, non-receptor tyrosine kinase)
- IGFBP3 (insulin like growth factor binding protein 3)
- DCBLD2 (discoidin, CUB and LCCL domain containing 2)
- FRMD4A (FERM domain containing 4A)
- LPP (LIM domain containing preferred translocation partner in lipoma)
- FMNL2 (formin like 2)
- NFE2L1 (NFE2 like bZIP transcription factor 1)
- MAP4 (microtubule associated protein 4)
- FNDC3B (fibronectin type III domain containing 3B)
- IL1RAPL1 (interleukin 1 receptor accessory protein like 1)
- IGF2BP2 (insulin like growth factor 2 mRNA binding protein 2)
- MTHFD1L (methylenetetrahydrofolate dehydrogenase (NADP+ dependent) 1 like)
- PTPRG (protein tyrosine phosphatase receptor type G)
- IGFN1 (immunoglobulin like and fibronectin type III domain containing 1)
- NAV2 (neuron navigator 2)
- BACE2 (beta-secretase 2)
- PKM (pyruvate kinase M1/2)
- PPFIBP1 (PPFIB scaffold protein 1)
- SEPTIN9 (septin 9)
- TPM3 (tropomyosin 3)
- TMTC2 (transmembrane O-mannosyltransferase targeting cadherins 2)
- EHBP1 (EH domain binding protein 1)
- MYH9 (myosin heavy chain 9)
- SUMF1 (sulfatase modifying factor 1)
- MSI2 (musashi RNA binding protein 2)
- MDGA2 (MAM domain containing glycosylphosphatidylinositol anchor 2)
- SIPA1L1 (signal induced proliferation associated 1 like 1)
- DLGAP4 (DLG associated protein 4)
- TRIO (trio Rho guanine nucleotide exchange factor)
- SCD (stearoyl-CoA desaturase)
- CLIP1 (CAP-Gly domain containing linker protein 1)
- ANKRD11 (ankyrin repeat domain 11)
- PLEC (plectin)
- RNF213 (ring finger protein 213)
- ZBTB20 (zinc finger and BTB domain containing 20)
- PRELID2 (PRELI domain containing 2)
- PALM2AKAP2 (PALM2 and AKAP2 fusion)
- SFTPA2 (surfactant protein A2)
- CD44 (CD44 molecule (IN blood group))
- RUNX1 (RUNX family transcription factor 1)
- ENO1 (enolase 1)
- LRRFIP1 (LRR binding FLII interacting protein 1)
- SQSTM1 (sequestosome 1)
- GPRC5A (G protein-coupled receptor class C group 5 member A)
- FMN1 (formin 1)
- ATXN1 (ataxin 1)
- DIAPH2 (diaphanous related formin 2)
- CTTN (cortactin)
- PDE4D (phosphodiesterase 4D)
- VEGFA (vascular endothelial growth factor A)
- RANGAP1 (Ran GTPase activating protein 1)
- CFAP20DC (CFAP20 domain containing)
- EZR (ezrin)
- ZFYVE16 (zinc finger FYVE-type containing 16)
- PFKP (phosphofructokinase, platelet)
- MCL1 (MCL1 apoptosis regulator, BCL2 family member)
- RPL3 (ribosomal protein L3)
- AGAP1 (ArfGAP with GTPase domain, ankyrin repeat and PH domain 1)
- KTN1 (kinectin 1)
- CCSER2 (coiled-coil serine rich protein 2)
- FLNA (filamin A)
- TENM3 (teneurin transmembrane protein 3)
- KAZN (kazrin, periplakin interacting protein)
- ANK2 (ankyrin 2)
- FRMD5 (FERM domain containing 5)
- PITPNC1 (phosphatidylinositol transfer protein cytoplasmic 1)
- FER (FER tyrosine kinase)
- ALCAM (activated leukocyte cell adhesion molecule)
- GARS1 (glycyl-tRNA synthetase 1)
- SPTBN1 (spectrin beta, non-erythrocytic 1)
- UBASH3B (ubiquitin associated and SH3 domain containing B)
- CLIC4 (CLIC family member 4)
- NAV1 (neuron navigator 1)
- CTSB (cathepsin B)
- NR3C1 (nuclear receptor subfamily 3 group C member 1)
- KLF7 (KLF transcription factor 7)
- ANXA2 (annexin A2)
- PCBP2 (poly(rC) binding protein 2)
- ZFAND3 (zinc finger AN1-type containing 3)
- NPC1 (NPC intracellular cholesterol transporter 1)
- LRMDA (leucine rich melanocyte differentiation associated)
- AKT3 (AKT serine/threonine kinase 3)
- PTPRM (protein tyrosine phosphatase receptor type M)
- IL1RAP (interleukin 1 receptor accessory protein)
- ARHGEF2 (Rho/Rac guanine nucleotide exchange factor 2)

Decreased expression (100):
- GAPDH (glyceraldehyde-3-phosphate dehydrogenase)
- VIM (vimentin)
- RPL35A (ribosomal protein L35a)
- HSPA5 (heat shock protein family A (Hsp70) member 5)
- GOLGA4 (golgin A4)
- HSP90B1 (heat shock protein 90 beta family member 1)
- RPLP1 (ribosomal protein lateral stalk subunit P1)
- MT2A (metallothionein 2A)
- RPS6 (ribosomal protein S6)
- RPS3 (ribosomal protein S3)
- ACTG1 (actin gamma 1)
- RPL23 (ribosomal protein L23)
- RPS24 (ribosomal protein S24)
- VDAC1 (voltage dependent anion channel 1)
- TPT1 (tumor protein, translationally-controlled 1)
- RPLP2 (ribosomal protein lateral stalk subunit P2)
- NAP1L1 (nucleosome assembly protein 1 like 1)
- RPL34 (ribosomal protein L34)
- RPS21 (ribosomal protein S21)
- HNRNPH1 (heterogeneous nuclear ribonucleoprotein H1)
- PTMA (prothymosin alpha)
- SPARC (secreted protein acidic and cysteine rich)
- FTL (ferritin light chain)
- HNRNPA2B1 (heterogeneous nuclear ribonucleoprotein A2/B1)
- SMC4 (structural maintenance of chromosomes 4)
- RPL32 (ribosomal protein L32)
- RPL11 (ribosomal protein L11)
- ST13 (ST13 Hsp70 interacting protein)
- TOP2A (DNA topoisomerase II alpha)
- TRA2A (transformer 2 alpha homolog)
- RPS23 (ribosomal protein S23)
- CENPF (centromere protein F)
- S100A9 (S100 calcium binding protein A9)
- RPS8 (ribosomal protein S8)
- RPLP0 (ribosomal protein lateral stalk subunit P0)
- TSC22D2 (TSC22 domain family member 2)
- ARL6IP1 (ARL6 interacting reticulophagy regulator 1)
- WDPCP (WD repeat containing planar cell polarity effector)
- EIF1 (eukaryotic translation initiation factor 1)
- EPB41L2 (erythrocyte membrane protein band 4.1 like 2)
- TMSB10 (thymosin beta 10)
- RPS14 (ribosomal protein S14)
- CBX3 (chromobox 3)
- RPL12 (ribosomal protein L12)
- CADM1 (cell adhesion molecule 1)
- EPS8 (EGFR pathway substrate 8, signaling adaptor)
- TPTEP2-CSNK1E (TPTEP2-CSNK1E readthrough)
- CDK6 (cyclin dependent kinase 6)
- RPL9 (ribosomal protein L9)
- OGA (O-GlcNAcase)
- RPS13 (ribosomal protein S13)
- EXT1 (exostosin glycosyltransferase 1)
- PMEL (premelanosome protein)
- RPL5 (ribosomal protein L5)
- RPS4X (ribosomal protein S4 X-linked)
- TFRC (transferrin receptor)
- CTNNB1 (catenin beta 1)
- RPL38 (ribosomal protein L38)
- RPL37A (ribosomal protein L37a)
- ANLN (anillin, actin binding protein)
- HSPD1 (heat shock protein family D (Hsp60) member 1)
- RPL28 (ribosomal protein L28)
- YWHAB (tyrosine 3-monooxygenase/tryptophan 5-monooxygenase activation protein beta)
- MIS18BP1 (MIS18 binding protein 1)
- RPS27A (ribosomal protein S27a)
- RPS29 (ribosomal protein S29)
- RPL4 (ribosomal protein L4)
- AKAP9 (A-kinase anchoring protein 9)
- RAB7A (RAB7A, member RAS oncogene family)
- RPL30 (ribosomal protein L30)
- CALM1 (calmodulin 1)
- NPM1 (nucleophosmin 1)
- WSB1 (WD repeat and SOCS box containing 1)
- GLS2 (glutaminase 2)
- KDM3A (lysine demethylase 3A)
- PABPC1 (poly(A) binding protein cytoplasmic 1)
- MT1X (metallothionein 1X)
- PNISR (PNN interacting serine and arginine rich protein)
- TFPI2 (tissue factor pathway inhibitor 2)
- RPS19 (ribosomal protein S19)
- HSP90AA1 (heat shock protein 90 alpha family class A member 1)
- RPS5 (ribosomal protein S5)
- SKP1 (S-phase kinase associated protein 1)
- LITAF (lipopolysaccharide induced TNF factor)
- SLC25A5 (solute carrier family 25 member 5)
- PRAME (PRAME nuclear receptor transcriptional regulator)
- RACK1 (receptor for activated C kinase 1)
- TTC3 (tetratricopeptide repeat domain 3)
- ANKRD28 (ankyrin repeat domain 28)
- TFG (trafficking from ER to golgi regulator)
- HELZ (helicase with zinc finger)
- GNAI2 (G protein subunit alpha i2)
- WDR45B (WD repeat domain 45B)
- RPS15 (ribosomal protein S15)
- ATP1B3 (ATPase Na+/K+ transporting subunit beta 3)
- NKTR (natural killer cell triggering receptor)
- NUCKS1 (nuclear casein kinase and cyclin dependent kinase substrate 1)
- RPS16 (ribosomal protein S16)
- PUM2 (pumilio RNA binding family member 2)
- TMEM263 (transmembrane protein 263)

Set: Neratinib (maleate)_SK-MEL-2
Neratinib (maleate) perturbation in SK-MEL-2 cell line (Tahoe Therapeutics)
